Quinestrol_Hs 766T
Homo sapiens, Harmonizome dataset Tahoe Therapeutics Tahoe 100M Perturbation Atlas

Quinestrol perturbation in Hs 766T cell line (Tahoe Therapeutics)

Set type: drug perturbation
Association: gene-drug perturbation associations by differential expression of gene following drug perturbation
Measurement: gene expression by RNA-seq

Increased expression (100):
- TIMP3 (TIMP metallopeptidase inhibitor 3)
- PALM2AKAP2 (PALM2 and AKAP2 fusion)
- CD44 (CD44 molecule (IN blood group))
- DDX60L (DExD/H-box 60 like)
- ITGA2 (integrin subunit alpha 2)
- PPFIBP1 (PPFIB scaffold protein 1)
- DPYD (dihydropyrimidine dehydrogenase)
- ZC3HAV1 (zinc finger CCCH-type containing, antiviral 1)
- ARHGAP21 (Rho GTPase activating protein 21)
- CEMIP (cell migration inducing hyaluronidase 1)
- TPM3 (tropomyosin 3)
- SLC12A2 (solute carrier family 12 member 2)
- OSMR (oncostatin M receptor)
- MACF1 (microtubule actin crosslinking factor 1)
- KCNK1 (potassium two pore domain channel subfamily K member 1)
- TTC3 (tetratricopeptide repeat domain 3)
- OPTN (optineurin)
- FAM107B (family with sequence similarity 107 member B)
- RIN2 (Ras and Rab interactor 2)
- N4BP2L2 (NEDD4 binding protein 2 like 2)
- TGM2 (transglutaminase 2)
- IMMP2L (inner mitochondrial membrane peptidase subunit 2)
- CALU (calumenin)
- PTPN1 (protein tyrosine phosphatase non-receptor type 1)
- RAI14 (retinoic acid induced 14)
- TXNRD1 (thioredoxin reductase 1)
- CDCP1 (CUB domain containing protein 1)
- LAMC2 (laminin subunit gamma 2)
- DOCK5 (dedicator of cytokinesis 5)
- NRIP1 (nuclear receptor interacting protein 1)
- EXOC6B (exocyst complex component 6B)
- THSD4 (thrombospondin type 1 domain containing 4)
- DCBLD2 (discoidin, CUB and LCCL domain containing 2)
- BLCAP (BLCAP apoptosis inducing factor)
- HLA-E (major histocompatibility complex, class I, E)
- TBC1D5 (TBC1 domain family member 5)
- UACA (uveal autoantigen with coiled-coil domains and ankyrin repeats)
- SLK (STE20 like kinase)
- EHD4 (EH domain containing 4)
- PICALM (phosphatidylinositol binding clathrin assembly protein)
- EXT1 (exostosin glycosyltransferase 1)
- CMIP (c-Maf inducing protein)
- TRIP11 (thyroid hormone receptor interactor 11)
- PABPC1 (poly(A) binding protein cytoplasmic 1)
- WARS1 (tryptophanyl-tRNA synthetase 1)
- PTHLH (parathyroid hormone like hormone)
- RAD51B (RAD51 paralog B)
- USP33 (ubiquitin specific peptidase 33)
- ADAM19 (ADAM metallopeptidase domain 19)
- DSCAM (DS cell adhesion molecule)
- EFHD2 (EF-hand domain family member D2)
- SLC5A3 (solute carrier family 5 member 3)
- FER (FER tyrosine kinase)
- PRSS23 (serine protease 23)
- AMOTL1 (angiomotin like 1)
- NKTR (natural killer cell triggering receptor)
- EFNA5 (ephrin A5)
- PCCA (propionyl-CoA carboxylase subunit alpha)
- EHBP1 (EH domain binding protein 1)
- WDR70 (WD repeat domain 70)
- DNAJC5 (DnaJ heat shock protein family (Hsp40) member C5)
- KLF7 (KLF transcription factor 7)
- RPS6KA3 (ribosomal protein S6 kinase A3)
- ANTXR2 (ANTXR cell adhesion molecule 2)
- TJP1 (tight junction protein 1)
- ATL1 (atlastin GTPase 1)
- LRRC8C (leucine rich repeat containing 8 VRAC subunit C)
- GANAB (glucosidase II alpha subunit)
- CPOX (coproporphyrinogen oxidase)
- FOXO1 (forkhead box O1)
- EIF4A2 (eukaryotic translation initiation factor 4A2)
- RLIM (ring finger protein, LIM domain interacting)
- RBMS3 (RNA binding motif single stranded interacting protein 3)
- GOLGA2 (golgin A2)
- DDX3X (DEAD-box helicase 3 X-linked)
- EIF2AK2 (eukaryotic translation initiation factor 2 alpha kinase 2)
- CD47 (CD47 molecule)
- DHRS3 (dehydrogenase/reductase 3)
- SPIRE1 (spire type actin nucleation factor 1)
- USP34 (ubiquitin specific peptidase 34)
- DAB2 (DAB adaptor protein 2)
- AFDN (afadin, adherens junction formation factor)
- SIPA1L1 (signal induced proliferation associated 1 like 1)
- SWAP70 (switching B cell complex subunit SWAP70)
- PRAG1 (PEAK1 related, kinase-activating pseudokinase 1)
- TRAPPC9 (trafficking protein particle complex subunit 9)
- RAB3GAP2 (RAB3 GTPase activating non-catalytic protein subunit 2)
- BACE2 (beta-secretase 2)
- PYGL (glycogen phosphorylase L)
- ZMIZ1 (zinc finger MIZ-type containing 1)
- GBP2 (guanylate binding protein 2)
- ERAP2 (endoplasmic reticulum aminopeptidase 2)
- TRIM44 (TRIM family member 44)
- DIS3 (DIS3 exosome endoribonuclease and 3'-5' exoribonuclease)
- SERPINB1 (serpin family B member 1)
- SHB (SH2 domain containing adaptor protein B)
- THOC2 (THO complex subunit 2)
- NSD1 (nuclear receptor binding SET domain protein 1)
- BAZ2B (bromodomain adjacent to zinc finger domain 2B)
- TRRAP (transformation/transcription domain associated protein)

Decreased expression (100):
- CD55 (CD55 molecule (Cromer blood group))
- GAPDH (glyceraldehyde-3-phosphate dehydrogenase)
- TMSB10 (thymosin beta 10)
- MTSS1 (MTSS I-BAR domain containing 1)
- NDRG1 (N-myc downstream regulated 1)
- LDHA (lactate dehydrogenase A)
- MT2A (metallothionein 2A)
- S100A10 (S100 calcium binding protein A10)
- LOC112694756 (uncharaterized LOC112694756)
- AHNAK (AHNAK nucleoprotein)
- GNAS (GNAS complex locus)
- KRT17 (keratin 17)
- H1-0 (H1.0 linker histone)
- MBNL1 (muscleblind like splicing regulator 1)
- INTS6 (integrator complex subunit 6)
- LMNA (lamin A/C)
- RPS21 (ribosomal protein S21)
- PDLIM5 (PDZ and LIM domain 5)
- CAV1 (caveolin 1)
- HSPG2 (heparan sulfate proteoglycan 2)
- TRIO (trio Rho guanine nucleotide exchange factor)
- PALLD (palladin, cytoskeletal associated protein)
- RPS24 (ribosomal protein S24)
- PLS3 (plastin 3)
- KRT6A (keratin 6A)
- POTEF (POTE ankyrin domain family member F)
- STC1 (stanniocalcin 1)
- PTMA (prothymosin alpha)
- PKM (pyruvate kinase M1/2)
- VCL (vinculin)
- HSP90B1 (heat shock protein 90 beta family member 1)
- IGF2 (insulin like growth factor 2)
- ANXA2 (annexin A2)
- RPL11 (ribosomal protein L11)
- LAMA5 (laminin subunit alpha 5)
- KCNMA1 (potassium calcium-activated channel subfamily M alpha 1)
- IFITM3 (interferon induced transmembrane protein 3)
- LRRFIP1 (LRR binding FLII interacting protein 1)
- RPS6 (ribosomal protein S6)
- WASF2 (WASP family member 2)
- RPLP1 (ribosomal protein lateral stalk subunit P1)
- RPL34 (ribosomal protein L34)
- PHLDB2 (pleckstrin homology like domain family B member 2)
- S100A2 (S100 calcium binding protein A2)
- PLEC (plectin)
- AKAP13 (A-kinase anchoring protein 13)
- RPS19 (ribosomal protein S19)
- PPDPF (pancreatic progenitor cell differentiation and proliferation factor)
- RACK1 (receptor for activated C kinase 1)
- RPL19 (ribosomal protein L19)
- MORF4L2 (mortality factor 4 like 2)
- PNISR (PNN interacting serine and arginine rich protein)
- RPS25 (ribosomal protein S25)
- EGR1 (early growth response 1)
- HSPA5 (heat shock protein family A (Hsp70) member 5)
- KLF6 (KLF transcription factor 6)
- ANXA1 (annexin A1)
- LAMC1 (laminin subunit gamma 1)
- ARF1 (ARF GTPase 1)
- ALDH3A1 (aldehyde dehydrogenase 3 family member A1)
- GNB1 (G protein subunit beta 1)
- ATP2B4 (ATPase plasma membrane Ca2+ transporting 4)
- EPB41L1 (erythrocyte membrane protein band 4.1 like 1)
- RPLP0 (ribosomal protein lateral stalk subunit P0)
- SERTAD2 (SERTA domain containing 2)
- POLR2A (RNA polymerase II subunit A)
- RICTOR (RPTOR independent companion of MTOR complex 2)
- FKBP5 (FKBP prolyl isomerase 5)
- FSCN1 (fascin actin-bundling protein 1)
- KRT14 (keratin 14)
- RPS4X (ribosomal protein S4 X-linked)
- SP100 (SP100 nuclear body protein)
- TOP2A (DNA topoisomerase II alpha)
- ANKRD33B (ankyrin repeat domain 33B)
- CYB5R3 (cytochrome b5 reductase 3)
- RNF145 (ring finger protein 145)
- ACTN4 (actinin alpha 4)
- YWHAB (tyrosine 3-monooxygenase/tryptophan 5-monooxygenase activation protein beta)
- MT1X (metallothionein 1X)
- IFIT3 (interferon induced protein with tetratricopeptide repeats 3)
- S100A6 (S100 calcium binding protein A6)
- ENO1 (enolase 1)
- KDM3A (lysine demethylase 3A)
- RPL35A (ribosomal protein L35a)
- EPHA2 (EPH receptor A2)
- RPL23 (ribosomal protein L23)
- IRF2BP2 (interferon regulatory factor 2 binding protein 2)
- DSTN (destrin, actin depolymerizing factor)
- TRA2A (transformer 2 alpha homolog)
- DENND4C (DENN domain containing 4C)
- CLIC4 (CLIC family member 4)
- RPLP2 (ribosomal protein lateral stalk subunit P2)
- HMGA2 (high mobility group AT-hook 2)
- ANLN (anillin, actin binding protein)
- UBE2B (ubiquitin conjugating enzyme E2 B)
- RPS8 (ribosomal protein S8)
- SH3BGRL3 (SH3 domain binding glutamate rich protein like 3)
- TOP1 (DNA topoisomerase I)
- CLEC1B (C-type lectin domain family 1 member B)
- FTL (ferritin light chain)
